# CPC013 SKB 24H-s1011-10.0

Organism: Homo sapiens
Source: Enrichr library LINCS L1000 Chem Pert
Set type: genes differentially expressed after treatment with a drug or compound
Resource: https://clue.io/

Up-regulated or higher (120):
- ADAMTS8 (ADAM metallopeptidase with thrombospondin type 1 motif 8)
- ADH5 (alcohol dehydrogenase 5 (class III), chi polypeptide)
- ADO (2-aminoethanethiol dioxygenase)
- AKR1C1 (aldo-keto reductase family 1 member C1)
- ALG8 (ALG8 alpha-1,3-glucosyltransferase)
- ANXA2P1 (annexin A2 pseudogene 1)
- AP1S1 (adaptor related protein complex 1 subunit sigma 1)
- ARID5B (AT-rich interaction domain 5B)
- ASGR1 (asialoglycoprotein receptor 1)
- AURKA (aurora kinase A)
- BCL7B (BAF chromatin remodeling complex subunit BCL7B)
- BICD2 (BICD cargo adaptor 2)
- BMP7 (bone morphogenetic protein 7)
- BNC2 (basonuclin zinc finger protein 2)
- BRCA2 (BRCA2 DNA repair associated)
- BSPRY (B-box and SPRY domain containing)
- CA12 (carbonic anhydrase 12)
- CACNA1D (calcium voltage-gated channel subunit alpha1 D)
- CACNB2 (calcium voltage-gated channel auxiliary subunit beta 2)
- CACYBP (calcyclin binding protein)
- CASP6 (caspase 6)
- CBLL1 (Cbl proto-oncogene like 1)
- CBX3 (chromobox 3)
- CCL25 (C-C motif chemokine ligand 25)
- CCR3 (C-C motif chemokine receptor 3)
- CD40 (CD40 molecule)
- CD80 (CD80 molecule)
- CDC25B (cell division cycle 25B)
- CDK2 (cyclin dependent kinase 2)
- CDK4 (cyclin dependent kinase 4)
- CDV3 (CDV3 homolog)
- CEMP1 (cementum protein 1)
- CEP97 (centrosomal protein 97)
- CFDP1 (chromatin remodeling protein CFDP1)
- CGGBP1 (CGG triplet repeat binding protein 1)
- CHMP2B (charged multivesicular body protein 2B)
- CIZ1 (CDKN1A interacting zinc finger protein 1)
- CLASP2 (cytoplasmic linker associated protein 2)
- COL4A3 (collagen type IV alpha 3 chain)
- CORO1A (coronin 1A)
- CPA4 (carboxypeptidase A4)
- CRISP3 (cysteine rich secretory protein 3)
- CRK (CRK proto-oncogene, adaptor protein)
- CYP1A2 (cytochrome P450 family 1 subfamily A member 2)
- CYP2J2 (cytochrome P450 family 2 subfamily J member 2)
- CYP2R1 (cytochrome P450 family 2 subfamily R member 1)
- DCTN5 (dynactin subunit 5)
- DNAJC9 (DnaJ heat shock protein family (Hsp40) member C9)
- DSG2 (desmoglein 2)
- DTL (denticleless E3 ubiquitin protein ligase adapter)
- DYNC1LI1 (dynein cytoplasmic 1 light intermediate chain 1)
- EEF1E1 (eukaryotic translation elongation factor 1 epsilon 1)
- EFNA3 (ephrin A3)
- EMILIN1 (elastin microfibril interfacer 1)
- EML3 (EMAP like 3)
- EOLA1 (endothelium and lymphocyte associated ASCH domain 1)
- ERAP1 (endoplasmic reticulum aminopeptidase 1)
- ERBB3 (erb-b2 receptor tyrosine kinase 3)
- ERG28 (ergosterol biosynthesis 28 homolog)
- FAM184A (family with sequence similarity 184 member A)
- FBXO11 (F-box protein 11)
- FBXO24 (F-box protein 24)
- FKBP1A (FKBP prolyl isomerase 1A)
- FN1 (fibronectin 1)
- FSHR (follicle stimulating hormone receptor)
- GABRP (gamma-aminobutyric acid type A receptor subunit pi)
- GAPDH (glyceraldehyde-3-phosphate dehydrogenase)
- GMPPA (GDP-mannose pyrophosphorylase A)
- GNAQ (G protein subunit alpha q)
- GOLGA1 (golgin A1)
- GOLPH3 (golgi phosphoprotein 3)
- GPD2 (glycerol-3-phosphate dehydrogenase 2)
- GRIN1 (glutamate ionotropic receptor NMDA type subunit 1)
- GUCY1B1 (guanylate cyclase 1 soluble subunit beta 1)
- GUF1 (GTP binding elongation factor GUF1)
- GYPA (glycophorin A (MNS blood group))
- GYS1 (glycogen synthase 1)
- HFE (homeostatic iron regulator)
- HIGD1A (HIG1 hypoxia inducible domain family member 1A)
- HNRNPH2 (heterogeneous nuclear ribonucleoprotein H2)
- HSPH1 (heat shock protein family H (Hsp110) member 1)
- HUS1 (HUS1 checkpoint clamp component)
- IPPK (inositol-pentakisphosphate 2-kinase)
- IQGAP1 (IQ motif containing GTPase activating protein 1)
- JPT2 (Jupiter microtubule associated homolog 2)
- KALRN (kalirin RhoGEF kinase)
- KCNK15 (potassium two pore domain channel subfamily K member 15)
- KCNQ1 (potassium voltage-gated channel subfamily Q member 1)
- KDM4B (lysine demethylase 4B)
- KIAA0319 (KIAA0319)
- KIAA0753 (KIAA0753)
- KLHL27 (kelch like family member 27)
- LAGE3 (L antigen family member 3)
- LOXL1 (lysyl oxidase like 1)
- LYRM1 (LYR motif containing 1)
- MELK (maternal embryonic leucine zipper kinase)
- MPC2 (mitochondrial pyruvate carrier 2)
- MTF2 (metal response element binding transcription factor 2)
- MVB12B (multivesicular body subunit 12B)
- NFIB (nuclear factor I B)
- NOX4 (NADPH oxidase 4)
- NR5A2 (nuclear receptor subfamily 5 group A member 2)
- NXT1 (nuclear transport factor 2 like export factor 1)
- OCEL1 (occludin/ELL domain containing 1)
- PLA2G2E (phospholipase A2 group IIE)
- PMM2 (phosphomannomutase 2)
- PNLIPRP1 (pancreatic lipase related protein 1)
- PPIA (peptidylprolyl isomerase A)
- PTK2B (protein tyrosine kinase 2 beta)
- RETSAT (retinol saturase)
- RPL39L (ribosomal protein L39 like)
- RRP1B (ribosomal RNA processing 1B)
- SH3BP5 (SH3 domain binding protein 5)
- SNCA (synuclein alpha)
- SNHG20 (small nucleolar RNA host gene 20)
- SYNGR3 (synaptogyrin 3)
- TATDN2 (TatD DNase domain containing 2)
- TCF3 (transcription factor 3)
- TEAD4 (TEA domain transcription factor 4)
- TNFRSF11B (TNF receptor superfamily member 11b)

Down-regulated or lower (140):
ABCF2, ACKR4, ACSF2, ADAM3A, ADO, ADSL, AFF1, AK2, AKR1C3, AKT1, ALDH7A1, APMAP, ARFGEF1, ARHGAP25, ARHGAP33, ATG3, ATOSB, ATP2B1, AURKA, BCLAF1, BEND5, BMAL1, BRD4, C11orf71, C6orf62,
CACNB1, CALM1, CALML5, CAV1, CCDC81, CCHCR1, CCL18, CD163, CD47, CD55, CDC14A, CDC14B, CDC27, CDC45, CDH6, CDKN1A, CDKN2D, CEP72, CHD8, CHRNA4, CHRNE, CHRNG, CLEC7A, CLN3, CLN5,
CLSTN1, CMPK1, CNOT3, CNOT8, COPE, COPZ2, CPNE3, CRYZ, CSGALNACT2, CTNNA1, CTSS, CTSZ, CYP4A11, DCK, DECR2, DNAI2, DNAJC6, DRD1, ECPAS, EGFR, EIF3I, EIF5A, EPAS1, EXT2, FZR1,
GAPDH, GDPD5, GMFB, H2AC11, HAUS7, HAX1, HBB, HFE, HLA-DRA, HMGCR, HTR2C, HTR3A, HTT, IFI44L, IGFBP1, IGFBP2, IL27RA, ISG20, KIFBP, KRT31, LAMB4, LAMC3, LGI2, LGR4, LILRB2,
LOX, LPCAT4, MAP1LC3C, MAP3K3, MAPKBP1, MFNG, MRPS16, NALF2, NOSIP, NPHS1, NPHS2, NR4A3, NUP133, NUP98, P2RY14, PDIA6, PIGB, PLEKHH3, POP4, PPIA, PPIB, PPIC, PPID, PPP4C, PRR16,
PTGDR, PTPN13, RADX, RETREG2, REX1BD, SHTN1, SKP1, SLC5A6, SMYD3, TCERG1, TCF12, TESK1, TMEM94, UBE2J1, WDR83OS
